Organism: Homo sapiens
Source: Harmonizome dataset NIBR DRUG-seq U2OS MoA Box Gene Expression Profiles
Set type: drug perturbation
Association: gene-drug perturbation associations by differential expression of gene following drug perturbation
Measurement: gene expression by RNA-seq

Increased expression (4):
- MT1E (metallothionein 1E)
- MYL12B (myosin light chain 12B)
- MLF2 (myeloid leukemia factor 2)
- C19orf33 (chromosome 19 open reading frame 33)

Decreased expression (2):
- RPL11 (ribosomal protein L11)
- ZNF740 (zinc finger protein 740)

Gene list: BC-19-GQ25_1uM
Dose=1uM, Aripiprazole, Dopamine D2 Receptor Partial Agonists;ADRA1B gene inhibitor;HTR2A gene inhibitor;5-HT1A Receptor Partial Agonists targeting ADRA1B, DRD2, HTR1A, HTR2A, SRC (Novartis, 60795)
Link: https://pubchem.ncbi.nlm.nih.gov/compound/60795
